CPC018 A375 6H-fasudil hydrochloride-10.0
Homo sapiens, Enrichr library LINCS L1000 Chem Pert

Set type: genes differentially expressed after treatment with a drug or compound
Resource: https://clue.io/

Up-regulated or higher (20):
LDLRAP1 FBXO24 ARF6 ANXA2P2 IGF2R LIN7A SLC27A3 DLEC1 PHKA1 IGHM CUL9 LPCAT4 INF2 PLPBP TM4SF1 CTSE ADGRG1 API5 ING1 RGS9

Down-regulated or lower (10):
AP1M2, ABHD2, ATG9A, CCNF, CIB2, AVEN, CLDN7, YJU2, ERG, GATA3
